Organism: Homo sapiens
Source: Enrichr library HDSigDB Human 2021
Set type: gene signatures collected for Huntington's disease research
Resource: https://www.hdinhd.org/

Genes (1667):
MRPL43 COX6B2 UBLCP1 S100A13 AP5S1 RAB11FIP4 RARB RBIS RAB27B H2AJ RAB4B PRCP INAFM1 FABP3 OPRL1 TEX264 TIFA SLC46A1 FLVCR1 PIGX PITPNA VPS11 NSL1 MGRN1 ZFYVE19
TSPAN3 NEUROD4 ARHGEF15 CDKL3 P2RX3 ASAP1 SPSB1 KSR1 ADK CORO6 SLC51B GKN3P ZNF444 WTAP GOLPH3 DUSP15 SIX4 KCP SYNGR3 PLLP DAPK2 BOLA2B ACCS GPR107 ASIC2
TMUB1 CALM1 TSTD3P CHD1L SOD2 EXOSC5 MRPS23 CALM2 NRG2 ACP6 AGO3 DDO UBL5 SMOC1 MMAB LNX1 FAM234B LY6H ARL2 NT5E TRPT1 PCID2 GLRX2 PLA2G12A EAF2
DIPK1B MRI1 PPP1R13L PAK1 TOMM5 TSPAN7 ALKBH7 CHST1 SPOCK3 TNNI3 EFR3A AP3S2 ALKBH2 RAI2 NDUFA6 SDHAF2 PUS1 NFU1 CCL17 IMPA2 DUSP10 NFS1 NEK2 DMAC2 BORCS6
CRTAC1 SCNM1 PSMD8 POLDIP2 OCEL1 ARG1 ARL15 PDZD11 VPS39 FKBPL MRPL14 FABP5P3 SLC5A11 PRMT7 DDX5 AR HBEGF GABRG2 TAF8 RGS3 TFAP2B RRP1 FBXL21P NR1D1 SMARCD3
DCAF7 SCYL1 LHFPL3 NDFIP1 GDPD5 ADI1 AGTRAP PABIR2 RPL22 TMEM106C CCDC38 GLDC RNF114 TRIM9 ZDHHC8 CDH1 CLCN5 ATG13 ATP6V1G2 DNAJC30 SLC22A8 SAP30BP TMCO1 ATAT1 MOK
ABCD2 KHDC3L NDUFB1 GGNBP1 PLXNC1 PEX11G SRSF2 MICOS13 PDHA1 BLOC1S5 ASGR1 NDUFA11 CASP7 B3GALT5 TOMM6 METTL22 OPTN TRAK1 HSPA1B TTC7B MRPL55 SMIM8 TSPAN15 PAQR9 CMTM3
ALG12 CMSS1 LMBR1 CTC1 MEOX1 GINS2 CILK1 ADARB2 THEM6 GALT LRRC24 FIBP ARAF PIGV TAOK3 MMP2 OXT YIF1B TMEM179 BOLA1 MMD PHF24 TRNAU1AP TM4SF1 PLPP1
TUSC1 DUSP28 PLCH2 BORCS8-MEF2B RCAN2 WHRN DCUN1D5 RBBP7 KIAA0319L EGFL8 TAF10 ATN1 ZNF160 CD59 TOP2B RCC1 GFOD2 PLPPR4 PLCG2 RRM2B PLK2 PHF20L1 ATP5IF1 SLC32A1 TMEM38A
PCDHB5 PROSER2 RBKS PCDHA11 DKKL1 MZT2B ACLY KHDRBS2 RCN1 GFOD1 DUSP23 PPP2R5E SPR TMEM177 ALDH4A1 RAB33A VPS25 SHC4 CLNS1A NIPSNAP1 NSUN6 TUBG1 GFER PARN VSTM2B
NECTIN1 PCDHA13 FTL GALK2 ACP1 PDGFRA KIT MMUT INCA1 TATDN1 DUSP26 PCDHAC1 DYNLT3 FMC1 BCL10 NUDT8 SCNN1G DNAJC5 SNRPF MRPL33 MRS2 SMIM19 MANBAL SLC6A13 PCDHAC2
BCKDK B4GALT4 KLHDC8A STX8 CHST9 MXRA8 PCGF1 CAV1 ZNF804A TRO ACYP1 ZNF124 LIMA1 UBE2NL DNAJB3P ASCL1 CFL1 IL22 DPPA5 PDHA2 RAB1B KRT1 CNNM4 CEP68 MRPL44
PREPL C1QTNF2 MEIS3 HS6ST1 UBE2F SCOC TBC1D4 MLEC CLTRN NDUFAF3 CCDC97 NT5M GPR146 H1-10 KIRREL1 TMEM69 HM13 ME3 TMSB15A TOX3 ZNF580 NSG1 BCL2L12 GNPTG HYAL2
FKBP1C ADAMTS15 AFG3L2 ZNF665 NOP10 TFR2 GNG4 LRRN3 CISH DNAJB12 EME2 MIA ZC3H3 AJAP1 TMEM200A H2AC19 SERPINI1 APLP1 COQ10A SH3BGRL3 CLIP4 TMEM147 TLE5 APOL3 PCDHA10
ITPA FAM162A TRPM2 PLCXD1 CNIH2 COQ7 COMMD8 NRTN NCBP2AS2 GNAL UQCRH UBXN10 NDUFS8 NTN1 SPSB4 FUCA1 PKMYT1 TBX18 DUSP12 OS9 SP5 TMEM120A SAP18 TMEM167A COX16
ZNF205 GPR108 CNTN4 RPA3 THYN1 AEN KCTD13 AP4S1 SAE1 AMZ1 ANKRD24 WDR37 CAMKMT MRPL28 EGLN3 FAM131C LMO1 CAPZB TMEM14A FABP5 RPUSD3 ELN HPCAL4 MTFMT ASL
MAGEL2 XXYLT1 MRPL18 BZW2 LORICRIN AUH RINL KCNN1 NDUFB2 NECTIN4 EPM2A COMMD1 ELMOD3 PAM FAM229B RASSF8 TPGS2 NUPR1 CYP4F3 PARL PIP5K1A FKBP1A MARCHF4 FRS3 TAF12
PSMG4 PLPP4 DMRTC1B HAUS4 CIB2 DNAJB5 MPDU1 SELENOF NECAP1 HS3ST2 PRKCD CHCHD2P9 ACSF2 MASP1 TRPM6 AKR1B15 CEBPZOS NRIP3 KLC1 EIF2AK1 CCDC106 HTATSF1 CEBPB H2AC18 PLPPR2
SHISA6 GNPNAT1 SPHK1 NUDT22 PDXK MID2 RET COA8 GPR162 TRAV8-3 BBLN ZFAND5 BORCS8 FKBP2 DCAF12 RABEP1 DNAJC15 PRADC1 ZNF318 TSPAN13 SLC4A8 ST3GAL6 POLR2K IGFBP3 CHRAC1
ZBED5 KLHL25 SPRYD4 PCDHA4 GALNT10 RPP25 ZNF347 MRNIP PPP1R11 DPH7 MTA1 G0S2 MGAT2 PDXDC2P SCAND1 MTCP1 PIP4K2A EEF1AKMT2 LCE3D RBBP4 PENK MTHFD2L TOP1MT GLIS2 GJC1
CCDC74A B3GALT1 GABARAP BCAT1 MRPL58 UQCC2 TOMM7 GRIN3A FHIT UCHL3 KANK1 RAD54B AP2S1 PCED1A BIRC3 CLDN3 PXDC1 HCN3 ABCB9 CNBD2 PRCD SCD CDC42 P2RX4 NDUFS5
GRIA4 ORAI1 MAP2K4 TPTEP2-CSNK1E UBE2N LYRM9 IFT27 LMF1 TEN1 SLC24A3 IFITM2 GABRA3 TYRP1 CHCHD10 EGFR TPSB2 REEP5 NCOA4 NEUROD6 CHRNB1 SLC25A45 PTPRE RNF180 LSM3 HKDC1
SELENOS FHOD3 RHOC TTC9 TNFSF12-TNFSF13 RBM10 COMMD7 CMC1 FAM110B PHF1 CKS2 SNX22 STARD5 COMMD3 SHD MAP2K2 PRDM8 CTNNBIP1 RASSF6 ZDHHC14 SP2 STX6 PEDS1 SS18L1 KGD4
UFSP1 GRIK3 UBE2L3 APOL4 TIMM8B ETFB HDDC3 NME1 BSCL2 SLC17A9 TEKT1 ACD CRK ABHD11 LBX1 PPP1CC SUSD5 CDK14 TMEM196 DCAF4 BSG LIN7B CISD1 MRM2 PTDSS2
LRRTM4 LYPLA1 POLD4 SAXO6 TMEM183BP CDC37L1 KCTD8 TCF15 AKR7A3 MOB2 MANEAL MEF2B CSF1 NUDT2 TIMM17B ABHD10 DCAF4L2 OSCP1 GJD2 LIPA AMN1 SNRPN UPP2 GAS6 GNAS
TBPL1 ANKIB1 H2BC11 FLRT2 KCNU1 SF3B6 FMO2 DECR2 ATG4A ANTXR2 RBM4B TMED2 GPR17 CACNA2D3 ACTN1 COCH TTYH1 ATXN2 PRAF2 CXCL12 PPA2 PFDN1 FAM171A1 STING1 SAT1
PLCB1 ALDH18A1 ITPR2 BYSL HLA-DMA NUBP1 MAN1B1 NUDT14 SIRT5 LY6E GCGR GPR22 BOLA2 ARHGAP1 ATOX1 TXNRD1 DISP3 TMEM268 RFTN1 AMIGO1 APOL1 PRORP SLC35E4 CCNQ ZWINT
DERL3 S100A1 ANKRD13C ERCC2 IDH3A SEMA4G HNRNPAB FGF13 GPATCH2 CX3CL1 BLOC1S3 NENF RASGEF1C REX1BD TIMM17A NLN GPR12 ANAPC11 ST3GAL4 HSPA14 WFS1 UBOX5 RASGRF1 PMF1-BGLAP HUNK
FZD5 MRPL9 RAB2A IGFBP4 POLR2E BET1 ARHGEF16 MLX GUK1 SLC25A26 TPGS1 LSM11 TMEM121B EPCAM FBXL4 PNKP MRPS18A ARHGAP11A MRPL39 FUCA2 IKBKB NUDT18 CCDC159 MRPL23 EPHA7
TMEM242 NDUFB10 MEIS3P2 FBXW2 MTFP1 MGAT5B CLDN10 PTTG1IP2 METTL5 NFKBIE NSG2 DNAAF2 MED6 BCKDHB SRXN1 PSMB10 SWSAP1 CUTA ANKRD42 DCXR FGGY LEMD1 LRATD2 ARPC4 CDKL1
PHF3 MRPL27 FAM91A1 HSPE1 TMEM218 CALM3 TNFAIP2 RUSC1 GRID1 WWOX GSTO1 TRUB1 AKAP13 PPIF ADGRA1 ELAPOR1 MVB12A LRR1 SERF1B GAD1 SEC11C GORASP2 TRIM67 KCNAB3 TMEM70
SYT17 IRGM AZIN2 MLIP RMDN2 ADRB2 MPI CAMK1G DGAT2 GLRX PDCD5 RBP4 AKNA ERGIC2 ADAMTS2 EMC6 ZKSCAN3 CLSTN3 URGCP GRIN2D SLC35A1 ABHD8 YDJC PRKCG MICOS10
NOLC1 FAM89A DTD2 RFNG CAPN10 ABCB4 ATP5MGL MRPL13 RFC3 ATP5MG SLC35C1 KCNS2 MLF2 RABAC1 HSPA1A DCAF4L1 GTF3C6 ZNF385A TSPAN6 RAB3C CDKN2C SLC67A2 ARL4C PIGG ADSS1
RANBP1 TRAV8-1 PDE4A SH3BP4 RNF13 RORA ABHD15 TOMM40 PRDX3 BTBD19 SLC25A27 IFITM10 NDUFAF5 LAPTM4A NMT2 RBX1 MZT1 ASB13 CTSZ ZNF606 HK1 MAGED1 METTL1 TBCA LINGO1
CLMP INSRR WDR53 FAM177A1 ARHGAP8 CD8A ISLR MECR NNAT MRPS10 RFK CDK4 PPP1R8 IL17RA HAGHL CYB561D2 PTGER4 MED31 ERO1A KIRREL3 CCDC166 NDUFS4 PFDN5 CYLD DUSP19
DRAP1 ELMOD1 GRM8 RNF5 MMGT1 MOSPD3 INSYN2A POLR2I CACNB1 RRP7BP TUBB3 PPIL1 PRELID1 AGA ZNF136 PTP4A3 TTC32 GAA MARCHF11 DPM1 CMC4 TSLIG1 TMEM175 JKAMP UBE2D1
ECHS1 MPG KICS2 OGFR PPARG KCNIP3 R3HDM4 NUBP2 NEU1 NANOS1 MIR425 RETREG2 IQSEC2 MBD2 LRFN5 GOT2 BAK1 UQCRHL SLC35E1 ZNF429 NETO1 DYNLT2B RPP21 NDUFB7 PLAAT1
ADGRL3 PTRH1 SLC22A6 MRPL51 CHURC1 ATP5MC1 NOS1 RAB1C LRATD1 NACC2 LURAP1L RPRM TRADD CREM TMEM143 LCE3A ROGDI TGM2 TCERG1L PIGU PTGDS GUSB SGTB DENR BCOR
PRKCI PCBD2 NHP2 RIOX2 SAXO2 LDHD ZNHIT1 MRPL57 DNAJC19 RPS27 WDR1 DHRS3 ACTA1 OPA1 NRP2 LHFPL5 CHCHD5 BCAS2 MOBP DLG4 PFKFB2 CCDC71 DHX58 VSTM2A ATL2
CSF2RA LRRC8D PARM1 RCHY1 TMED10 MRPL45 PHYH TMEM132E KIAA0040 IGLON5 MTOR SDHAF4 INIP MMP24 PNPO ABCF1 CRYBB3 PGPEP1 IFITM1 MYCN GDPD3 COQ5 BRI3 TUFT1 MORN2
L3HYPDH H2AC4 HCN1 TMEM9B TMEM216 RDH14 SLC35B2 SIPA1 MFSD1 TMEM203 RPS27L DCBLD1 SLC35H1 CFAP20DC FZD8 BCL7B PGLS GNA13 RAD51D VAV3 PLBD2 LYPD6 SLC24A2 ARSB RNF25
RAC3 COMMD6 OLIG2 SLC20A2 PIGBOS1 TMEM183A VAMP2 DBP DYRK1B MTRFR MRPS5 APCDD1 SNRPD3 DHRS7B LAMTOR4 RPS17 ADGRV1 POMC SLIRP TPST1 HEXIM2 DRD4 MSTO1 PRRT4 ELOB
LCE3B PHOSPHO2 EDN1 APOL2 ERN1 MSRB1 MINAR2 RIPOR3 HRAS AVPI1 ST8SIA1 TMEM117 HPCA ASB1 FBXO9 KCNG4 SLC35A3 SLC35D4 SMIM29 STAC2 PNCK RAMAC MRPL38 CDAN1 MOCS2
TTBK2 DRC10 FBXO22 NIPSNAP3B SELENOT SIAE CIB1 SDHC GRHPR LAMB3 SLC25A38 RNF14 PIP5K1B HINT2 IGBP1 ZKSCAN4 OLFM2 CLEC11A RBM18 MTUS1 ITGAE COMMD9 DDAH2 SNURF PLEKHA4
TRMT1 TRIM27 FMC1-LUC7L2 PCSK5 DCTN3 POLR2F HECW1 TMEM204 SCN8A P4HTM NQO2 ANKRD33 NDUFS3 ADAMTS8 FAHD1 SEMA4A UBE2A PCDHA9 SRP14 USP21 MRPS25 BHLHE22 DMRTC1 DSCAM MANF
VMP1 ETHE1 CDKN2D CDO1 ARMC7 NTAQ1 ASPSCR1 SYNGR1 ANKRD34B NDUFA7 GADD45G CFAP298 MEMO1 CELF6 GLA NEURL2 IL4R OSTF1 RNPC3 CELF3 HACD3 WSCD1 EFNA3 LPCAT4 LTBP4
SPAG7 LYSMD2 TFAP2A HSD17B12 DMBX1 NR2C2AP PANX1 FLYWCH2 GSDMC RTN4 PLPPR1 AKT1S1 UXT RAD18 RNASEH2C RNF141 RHBDD3 FN3K ISCU ABCB8 MPC1 TMBIM4 ALG10 TUBG2 COX7B2
BPGM GRM3 KCNC4 B3GALT2 THAP4 NPL OXLD1 ZCCHC4 SLC6A1 CMTM7 CMC2 SYK DNAJC17 SDHD KIF1A GADD45GIP1 CNOT7 RND1 SPRING1 ACYP2 PPCS PRSS55 NANS MYDGF RNASEH2B
ANKRD13D ELMO1 PBK SKAP2 AKR1B10 SNX21 NECTIN2 BACE1 GATD1 SLC41A3 ZNF365 MAPKAPK2 S100A11 MZT2A MRPL15 XKR4 MRPS12 DNAJA3 ZYX FBL AKR7L ROM1 C1QTNF4 H2AC8 EVA1C
RFC2 SYPL1 MALSU1 CPLX1 CHCHD3 CHCHD6 UBE2C ATP5PD OSBPL10 NIPSNAP3A SSBP4 IGSF3 SH3RF3 AKR7A2 MOB3C TRAM1L1 P2RY14 GHDC CCN4 HCFC1R1 CKAP4 SFT2D2 PEDS1-UBE2V1 DYNLT2 MPP7
MED30 SCNN1B ARMCX6 INO80B HRH3 ISOC1 SNRNP25 BNIP1 QPCTL TOE1 NCS1 BCAS1 NDUFA8 JPX CIDEA GADD45A CDK5 OSTC FJX1 HSD17B8 PINK1 ADAM28 C1QL1 NIM1K DCUN1D1
IVNS1ABP TRPC6 EPOP SIGMAR1 MRPL10 SERF1A CABLES2 CABP1 XRCC3 KCNQ1 BGN MRAS SLC4A10 RTN4IP1 SGPP1 DYNC2I2 ZMYND19 EML2 COA3 URM1 CSPG4 DGCR6L TMEM158 LRRN2 ADCK1
CADM4 PLXNA4 COMTD1 SERTAD3 ADCY5 DGCR2 CENPW OSBPL5 CPLX3 ARMCX5 SCRT2 STARD6 COPRS LRRC57 VSTM2L GUCY1B1 MAP1LC3A CIBAR1 MRPL36 MBTPS1 BRI3BP KHDRBS3 SMN2 TTC9C PIGH
UBE2S MRPS21 PCDHA1 RAB18 RAMP2 NT5C3B LRRC38 SNTG1 KRT5 CHID1 ZNF423 MBD1 NCEH1 RBM4 ZDHHC1 NDUFC2-KCTD14 BCL3 PJA1 CENPX LSM5 NKAIN1 ATP23 HSPBAP1 NEUROG2 MAP4K2
MTTP GET3 LCE3C HMGN3 HSBP1 H2BC5 TBC1D30 COTL1 GOLM2 LAMTOR2 GTPBP4 MTX2 ZNF428 MYO16 RPP14 MAPK13 PRKCZ RNF157 RSPO2 NDUFC2 ZDHHC5 PRDX5 EDNRB NDUFV2 ADGRB1
TM2D3 SNHG10 CARF SLC25A39 MDP1 VXN RIC8A CACNG2 CCNE1 IFITM3 GABRA1 ST14 RASSF5 ZNF688 LSM2 TIMCC ANAPC13 AQP6 DLL1 SLPI MRPL49 GLRX3 PFKL SLC35F6 MRPS34
TK2 ATP5MF TNNC2 ARRDC4 TXLNB EMP3 MRPS11 THSD7A BRAT1 PCDHB4 PTPRK MRPS7 ITGB3BP G6PD TG HMG20B UBE2L5 MFF CYGB ARHGEF26 ATP5MJ SEC61G LRBA TIMM8A MED9
BLOC1S4 SYNJ2BP SLC5A2 HSCB TNFSF12 GLCE ZNF880 ERGIC1 CAB39L SOCS2 GFRA4 CHCHD1 SNAPC2 SYT16 PTGR2 OGG1 ARL4D SRR CD164L2 THG1L DACT2 MEIS3P1 NRSN2 YIF1A NBAS
LMNTD2 SLC7A4 ATP5F1EP2 HDLBP TNNC1 ATRAID SNX7 PPP3CC PCTP MEGF9 GALNT18 POLR3C NDOR1 STEAP2 SFTPC LCE3E PDK3 FAM43B MED28 GAD2 LYSMD4 PCDHA2 PDXDC1 BABAM2 TMEM192
RPL18 RNASEK CYP2J2 IGBP1C CCND2 CZIB POMP BLOC1S6 IP6K2 LRRC4B KLF16 CTXN1 NOL3 SNTA1 SORCS3 HES6 SRP9 LIMS2 NKD1 CGRRF1 SULT2B1 GATB RHOF RAB13 NOXO1
PSMC3IP CITED1 SULF2 FRMD3 EPHB6 NDUFC1 CRADD HEY2 TMEM138 MSC NSMF NUBPL CCDC90B BRINP3 NABP2 SYNDIG1 ABRACL MCOLN1 CYP46A1 DACH1 MRPL21 SDR39U1 RCL1 RAB26 ATG5
NISCH UNC119 GOSR2 DYNLRB1 RAMACL CSNK1E ESRRG ENTPD4 PLAAT3 SULT4A1 NDUFA3 ALG10B PLCH1 TXNRD2 IRF6 ISCA1 ZNF670 PMM1 UQCR10 OLFML3 LY6G6E ATP1A3 TMEM179B NDUFB8 ATP5F1D
CNPY2 INPP4B ALDH16A1 IGHA2 PMF1 FKBP6 ARL4A APOO MSRB2 RAD23A CSPG5 NT5C2 ACSL5 CIT CHCHD2 RHBDD2 NME6 CFAP410 MRPS16 IGHA1 PIN4 SPRYD3 IFT22 CCDC71L PEX11B
FSBP UQCRB SLC1A1 HPDL DMRTB1 NOL8 MAP3K14 HAUS2 C8G MAGI1 TBC1D7 ANKRD39 MRPL52 LYRM2 BABAM1 OSBPL1A GPR137B POP5 SYNGR2 RRP7A TSPAN33 DDIT3 FBLL1 SLA SKOR1
ECE2 FXN DNLZ GRIN1 PRICKLE4 DNAJC8 MCTS1 FUNDC1 ZNF689 CCDC74B LUM DNAJA4 HNMT ANKRD13B CEND1 OAS2 PIANP SPATA24 SMN1 POFUT2 AKIP1 FAM217B CLPP TTLL9 TPSAB1
LSM10 PCSK1N TAGLN3 MED29 TOR1AIP1 POLR2H DDX25 TMEM74B PEX19 AS3MT KRT28 ATP5PB GSC2 TMEM33 CYP7B1 CACNG4 RPN1 TNFRSF21 MYL4 ACSS2 TRAPPC6A ME1 SLC39A14 SERINC1 PIGP
PLPPR5 DGCR6 PRTN3 MACROD1 FBXO17 E2F3 SPA17 GLMP GFRA1 ABHD12 SEMA3E ATCAY IGF2BP3 ATP5F1E HSPA9 PHYHIPL MED21

Gene set: Mouse Cerebellum Stellate And Basket Cell Markers PMID19013282
Study: PMID:19013282
